# Piroxicam_SNU-1

Organism: Homo sapiens
Source: Harmonizome dataset Tahoe Therapeutics Tahoe 100M Perturbation Atlas
Set type: drug perturbation
Association: gene-drug perturbation associations by differential expression of gene following drug perturbation
Measurement: gene expression by RNA-seq

Piroxicam perturbation in SNU-1 cell line (Tahoe Therapeutics)

Increased expression (100):
EEF1A1, PTMA, PDE4B, EEF2, BNIP3, HSPA8, SRRM2, PLXNA1, B3GALT1, RPS3, ENOX1, FLNB, CSF1, DUSP4, VEGFA, EGFR, EIF4B, GLI2, RACK1, ACTG1, GSE1, ANXA1, PLEKHA4, FAT1, ZMIZ1,
ITGB1, CALM2, EIF3A, GOLGA4, SET, MKI67, FBLN2, UBAP2L, RPL13A, TMSB4X, SERPINB6, EIF4H, RPL3, SPTAN1, RPS6, RPL7A, PPP1R15A, ATN1, PHF3, CAMTA1, LDHA, MYOF, DNAJC5, SLC41A1, NFKB2,
AMOTL2, FHAD1, TRIM44, MATR3, SAMD4A, TMEM14C, RRBP1, TM4SF1, RPS18, NECTIN2, LOXL3, PIAS3, DENND1A, PTPN11, EBNA1BP2, TACC2, UNC13A, ANKRD36, MICAL2, TNFRSF11B, PRRC2B, EZR, SPRY4, RPL11, ILF3,
TGFBR3, RPS12, GALNT5, RPL36, CTIF, PYGB, RPL37A, KMT2D, INPP4B, SQSTM1, MAFF, FKBP10, NACA, ARID1A, SOX9, MACF1, ANKRD11, SF3B1, TUBB4B, SYNCRIP, TBC1D22A, OBSCN, MAP3K14, HDGF, CALR

Decreased expression (100):
GAPDH ADAM10 SLC38A2 HSPA5 RHOA AHNAK ZNF292 XPO1 ZCCHC7 NFAT5 PDIA3 CANX HNRNPA2B1 SSBP2 USP34 POTEF ARL4C MINDY2 ARID4B SCD FXR1 SMNDC1 HSPD1 NUP58 TXNIP
SEPTIN7 VCL PGK1 TBL1XR1 JMJD1C EML4 MKLN1 ZFAND3 NCKAP1 PABPC1 SETD5 ZNF644 ARID2 LOC112694756 RPS24 FNDC3B CYB5B TAOK1 DDX17 MAP3K2 TAX1BP1 RYBP MED13L ZMYM2 S100A6
SRP54 RTN4 NBEA GNAS DLG1 BTBD9 EIF2AK2 PIK3C2A RBM39 PRPF38B RBPJ UBA6 EXOC6B RPL27A KMT2E ZBTB20 TM9SF3 AKAP9 CAMKMT RPLP0 PKM CDC73 GARS1 VAPA ERO1A
KMT2C STRN3 YAP1 HSP90B1 CCNL1 TNKS FBXO11 NPEPPS ZNF207 SMG1 MAP1LC3B MIER1 UBC SNX14 MORF4L2 VPS13B EVI5 GNAQ PCM1 FOXP1 OGA CYP51A1 RICTOR MED13 KHDRBS1
